HYPOXIA
Homo sapiens, PTMsigDB

Category: sites that change under a treatment, curated by PhosphoSitePlus

Proteins with sites that go up (4):
- BAD (BCL2 associated agonist of cell death): S75 up; PMID 15695406, 19483729, 26387536
- EIF2S1 (eukaryotic translation initiation factor 2 subunit alpha): S52 up; PMID 15314157, 12370288
- IGFBP1 (insulin like growth factor binding protein 1): S126 up; S144 up; S194 up; PMID 18772238, 26714229
- JUN (Jun proto-oncogene, AP-1 transcription factor subunit): S63 up; PMID 15328343, 11739718, 18650425
